# SARS-ddORF6_0Hour_23935999_GSE47961

Organism: Homo sapiens
Source: Harmonizome dataset GEO Signatures of Differentially Expressed Genes for Viral Infections
Set type: virus perturbation
Association: gene-virus associations by differential expression of gene following viral infection
Measurement: gene expression by microarray

Increased expression (300):
DTNBP1, SPRY1, CDKN1B, SUOX, PPP1R14B, RWDD2A, TSPAN5, MMD, PPP2R5A, CDC42, PTEN, PYGL, ALAD, MTF2, PABIR1, NUDT7, HILPDA, NUP37, BFAR, ISCA2, GTF3C6, HAUS6, TTI1, PAFAH1B2, PSME3IP1,
PGK1, DNAH2, HDLBP, IP6K2, ARHGAP19, PIR, LOC100506098, ANP32D, OAS1, MAB21L4, PATZ1, FAM95B1, PECR, FASTKD5, ZMAT2, APMAP, MADD, ST6GALNAC1, ANKRD37, ZNF818P, WBP1L, COX7A2, CAPN10, NLK, DHRS11,
EPDR1, VASN, SECISBP2L, CAMK2N1, KYAT1, MRPS33, C1D, GMNN, SIRT5, EFNA1, RPA2, TUBD1, AKR7A2, MLYCD, ATG10, ING2, GPANK1, UBTD2, GFER, MRPL43, MPPE1, MLH1, GEMIN8, FANCC, CSNK2A1,
ASB7, FOS, HCAR3, POLR2G, PTPN12, BCL2L14, ARIH1, PLPP5, STAMBP, RFWD3, POLK, CNOT9, DTYMK, DSN1, RASGEF1B, INVS, AUNIP, WSB1, IPMK, CREBL2, DDX6, DKFZP586B0319, HLA-G, SYNRG, MIA2,
LDAF1, EDN1, PAAF1, GTF2E2, UPF3B, PPP2R2D, TIA1, DLC1, SFXN5, ANKRD22, PDE4DIP, MMADHC, PSMA1, MOB2, RHBDL2, OASL, SKA2, CYRIA, LMAN1, IMMP1L, MPC2, APOL1, PCDHB16, SRP19, AKIP1,
ORAI3, PHF23, HMGA2, CHCHD6, BOLA3-DT, IL20RB, IDH1-AS1, LOC389705, CKS1B, BMP3, BCL2A1, TRIM34, HEATR3, IFT38, NR3C1, HSD17B1, HEXIM2, HAUS3, PFKFB4, BCLAF1, FEM1B, UBC, SCTR, DUSP1, CITED2,
CSRNP3, ZBTB33, P2RY2, HDHD2, RICTOR, TMEM187, TNFRSF10D, ZDHHC7, GNG12, INTS4, INSYN1, LURAP1, FLJ37035, HSP90B1, CCN1, LOC100288911, ZMYM4, ELMOD3, UBE2B, RND2, DAPK3, WHRN, IER2, DNASE1, DCLRE1B,
PITHD1, ANKRD20A8P, PSEN2, PPM1D, HINT1, RAC1, NR2F1, SCLY, TRMT44, TSEN34, CYB5D2, VAV3, NAT14, UBE2Z, CDC40, INTS6, INO80E, OGFOD1, BID, ASB3, CRAMP1, FZR1, MIS18BP1, RASSF9, SLC37A3,
APOL5, PPIC, EAF2, TMEM40, PAFAH2, MMP9, JAGN1, MAP3K3, PARN, CYBC1, EED, UBAC1, MRPL13, DENND4C, PRDM1, YIF1A, RAB27A, LIAS, ZNF438, NDUFC1, GCA, H4C1, AIMP2, LNX2, PLA2G7,
DNAJC24, RRAS, NR2F2-AS1, SUGT1, GTF2A1, VPS28, PROCR, MKRN1, UBE3A, C17orf58, MPHOSPH8, COQ5, CWC27, CPA4, PPP1R2, IRF2BPL, IFIH1, ZDHHC24, AP1G1, USP37, TDG, LGALS7B, CDR2, FAM209A, VTI1B,
RASSF4, KIF2A, PIGP, CMC1, TOMM40L, CIAO1, BTN3A2, DDX23, ADAMTSL3, FLAD1, VCPIP1, SLC38A6, TAF5, XRCC5, LASP1, PIN1P1, STRN, CSRP2, XYLT2, PRRG1, DIPK2A, LARS1, HEATR6, CLDN12, TRIM32,
MORC3, OCRL, SPINDOC, JUN, KATNAL2, LIN52, MYL5, CEP70, NFU1, RAP1B, HMGB1, P4HB, ADGRA3, RPAP1, SPEF1, TMEM134, ATP6V0E2-AS1, ARMC1, EXD2, CD3G, POLI, GOLPH3L, UBR7, IL10RB, EME1

Decreased expression (300):
HIGD2A, SERPINB1, ALDH1A3, DNAJC30, FNTA, PPP3CA-DT, SMARCA5, BUB3, DUSP23, ZNF256, LINC00342, EIF1, MTAP, OVCA2, ASMTL-AS1, MATN4, UROS, ACBD6, GREM2, ZNF14, NUFIP2, RABGAP1, DHRS7, DECR2, ZNF181,
PIM3, PYROXD1, AJUBA, KRT19, LOC100289230, CISH, SMAD1, VCL, INTS6-AS1, EPM2AIP1, ANTXR1, NPC1, LOC100131170, TMEM238, PRORSD1P, ACSF2, B3GNT7, SPEN-AS1, COQ9, RPS16, HCG18, ZNF502, MGST1, DDIT4L, IL1RN,
DDX17, NMRAL2P, CMC4, SETD6, HACL2, ESYT2, UQCRFS1, ATPAF2, CDH26, TAT, RNH1, NLRP1, RBIS, ZFP91, LOC644450, CCDC106, TRPC1, CCDC142, ZNF302, SQSTM1, IVNS1ABP, SNHG7, RAB5IF, LRP6, NEK6,
HDAC6, BLNK, VPS29, SOD2, PPM1A, NOM1, TINF2, SOX2, ZNF296, BTF3, DKFZP564C152, COX8A, CSTF3, METAP2, SRGAP1, ELP5, XKR8, RPL37A, GRIK3, WSB2, EIF3J, ZNF426, BDP1, SUPT16H, NHERF2,
VKORC1, LAT, LINS1, MYRIP, TRO, NFKBIA, DTX2, NFKBIE, DNASE1L2, RAB3GAP1, RANGRF, ZNHIT6, RBM14, PRKAA2, PAN2, CSNK1A1, NR2C2AP, CTNNBIP1, AOPEP, EPHX2, ELP3, RUNX2, AACS, LOC285074, MPV17,
OSGIN1, PRCP, MIR23AHG, GOT2, PARD6B, BEND7, CDC42EP1, FEM1A, PPIL2, RRN3P3, CUL5, KRAS, SERTAD4, KCNK5, STK38, ATPAF1, C6orf62, SNX7, CBR3, PDLIM5, C1QBP, ZBTB2, BCL6, DLGAP1-AS2, MRPL54,
BTF3P11, GSPT1, PLAGL1, TNRC18, GCFC2, MTRF1L, IRF2BP2, TMEM43, MARF1, TM7SF2, WDR1, AVEN, LOC100131564, ZNG1B, BTNL2, ZNF26, ERAP1, ZBTB5, VPS26A, METRNL, SHISA9, NFKB2, ELK4, FECH, FBXO21,
RNF208, THUMPD2, CCNH, CTSF, NECTIN3, NUDT14, CIRBP, PARS2, SCAMP4, ITCH, NOL7, AFG2B, ATP1B1, CBLL1, PLAGL2, YES1, DCLK1, SEPHS2, SSH2, SLMAP, DGCR8, GABPB1-AS1, GCLM, APEH, PCBD1,
PNMA5, RANBP9, MRPL37, ZP3, TMEM97, RIPK1, BGN, NCOA7, CPE, SYNCRIP, WAPL, STAG3, RCAN1, TMED5, FAU, SLC7A11, MTR, PTPN11, POGZ, CSTF2T, RPS28, S100A6, URB1, DIPK1B, RPS13,
SDR16C5, TRNT1, STK39, GNAQ, ISY1, ARV1, CTRL, LOC100506282, TNFSF13, LIPT1, SPPL2A, NFIB, HSPA4, PPP1R9A, NPR2, SECISBP2, CCZ1, ZBTB34, STRAP, LRRFIP1, CA5BP1, POU2F1, RDH14, TNFRSF18, PHF20L1,
CYP2R1, ABLIM1, AEN, ZNF436-AS1, C19orf12, NUP160, TMEM126A, MRPL34, DNAAF9, NFKBID, FAF1, LTO1, RPL23A, ZNF783, RPS19, MRPS11, NDFIP1, OSBPL6, ITPKC, RPS4X, FLJ30064, NGLY1, RELL1, OAT, IREB2,
HPS4, ZNF557, CYP2J2, FBXL3, MAFB, NR1H2, ANKRD40CL, PRKCI, SNHG12, NAP1L5, C8orf33, RPL27A, FAM91A1, HOMER1, RPS17, PGLS, STAP2, PFAS, DIMT1, STAG2, RETREG2, MTFMT, ENO3, MIA3, LINC00649

Study: GSE47961
Link: http://www.ncbi.nlm.nih.gov/geo/query/acc.cgi?acc=GSE47961
